SYT4
Homo sapiens, Harmonizome dataset LINCS L1000 CMAP CRISPR Knockout Consensus Signatures

synaptotagmin IV.  (NCBI Entrez Gene Database, 6860)

Link: https://ncbi.nlm.nih.gov/gene/6860
Set type: gene perturbation
Association: gene-gene associations by differential expression of gene A following perturbation of gene B
Measurement: gene expression by L1000 assay

Increased expression (250):
GAPDH, PLAAT3, DNAJA3, PERP, SERPINB2, ISG15, CCNG2, AMDHD2, IFI6, MGLL, MTCL1, APOD, ENPP2, KRT7, COL15A1, ADAMTS5, SCGB1D2, AMIGO2, PMP22, IPO13, ACTN4, STK39, HSPA1A, MVP, MX1,
IFIT1, SPINK1, FNDC3B, FBLN2, PLAU, SPON2, TGFA, CASP2, CLTB, PILRB, LY6E, BIK, KRT19, DKK1, MTUS1, GADD45A, DAPK1, SDC4, PPL, CTSA, DPP4, CDC34, AKR1C3, KLK5, CLEC3B,
NEAT1, RBM47, NDUFV1, COL6A2, KRT17, CCN3, ANPEP, RNASE1, MX2, AKR1C1, TUBB2A, GCNT3, BSG, GULP1, FST, GPI, MXRA7, RBPMS, HIP1R, HSPB1, NT5E, IRF7, PLXNB2, AKR1B1, TACSTD2,
AMOTL2, ENAH, SULT1C2, IFI27, PLXND1, LPIN1, HMOX1, GSTP1, ACADVL, BASP1, DSP, ITIH5, PEG10, ADM, AP3D1, PHLDA2, RND3, ANGPTL4, ZDHHC11, AKR1C2, STIP1, RAMP1, POLR2E, TXN, SH3BP4,
PRSS3, HSPA6, FBLN1, KRT18, BRD4, PLXNA1, KIAA0930, IMPA2, RHOD, PLPP2, BAD, FADS3, HOMER3, BIN1, AZGP1, RRAGC, PDLIM2, C21orf91, KLK11, KRT8, LAMB1, EZR, HSPB8, TIMP1, CDKN1C,
IL6R, CITED2, TGFBR3, MMP2, F13A1, PKD1P1, GJA1, QSOX1, SPATS2L, S100A11, UBA1, RTN2, SQSTM1, PDGFRB, HLA-B, KRT23, GNA11, RGS16, KIF13B, TNS3, SPATA20, DYNLL1, PKM, SNRNP70, IGF2R,
ABCA2, PLK2, GNG11, FHL2, H2BC12, SLC2A6, TRIM28, VTCN1, SPINK2, FSTL1, CST6, MGRN1, CRCT1, SLC31A2, GRAMD4, ADCY9, ACTB, EPS8, DBN1, NXN, CILP, POLDIP2, TNFRSF12A, KCNJ15, PLEKHA5,
CCNL2, MIR22HG, FSTL3, OSR2, DST, MAP2K2, ABHD17A, COL4A2, TFPI2, CEL, SLC25A6, MARK2, KLK10, STX3, INHBB, TM4SF4, FAM50A, DAB2, CADM1, BCL3, HSD17B2, SAMD9, IFIT3, ZNF395, MXD4,
RNF128, FARP1, MITF, PLIN2, EIF2S3, KLF13, SYNGR3, COMP, CX3CR1, MAP7D1, PTP4A3, ANKRD11, SCARB1, EEF1D, MBNL2, RTL8C, MALL, FLRT3, VCL, ADAMTS1, IL1RN, WASF1, SETD5, SBF1, JUP,
COL3A1, EIF5B, PRSS23, ZNF281, RAP1GAP2, ECM1, SLC38A2, SMURF1, MET, LRPAP1, JPT1, AKR1B10, CLUH, SELENOP, PLOD3, SLC12A9, PRKCZ, ADRM1, CTSV, BST2, NBPF10, TUFT1, CRISPLD2, PRSS8, PGGHG

Decreased expression (250):
USP7, CHI3L1, NELL2, CD52, NUCKS1, RGS1, ESR1, RBM34, ANOS1, C7, GPM6B, ARMCX2, DPYD, TAL1, CD40, PCP4, POLE2, LAPTM5, SRGN, CCNA2, OLFM1, LXN, GMFG, CETN2, GPM6A,
CD9, ENO2, ZDHHC6, COG7, DLGAP5, TMEM255A, ITM2A, RPA3, TMEM100, PRKCA, SLC39A8, NEBL, RARRES1, KIF5C, NTRK2, ZBED8, GINS2, CD3D, KIF15, SELL, GSAP, ARHGDIB, IL2RG, CD69, TCEAL2,
CDH3, GAP43, KIF20A, OIP5, CHI3L2, PBX1, GGH, SPOCK2, TOMM20, TNFAIP3, NSL1, NUDT4, GIMAP6, FAM107A, ICAM2, NEK2, HMGB2, EMP2, PRUNE2, FAR2, VRK1, MRTFB, PLP1, DET1, BCL11A,
FAM171A1, CCDC47, TENT5C, LTA4H, FXYD6, RGS4, TRMT5, PRKCB, TEK, LIPT1, PRKCQ, OCRL, GSTO1, THBD, NTS, SERINC5, NAP1L2, PTPRZ1, HMMR, MLH1, CHEK2, CHIT1, DHFR, GIMAP4, MAD2L1,
DCXR, SHQ1, PDE4B, GLOD4, IKBKE, MAP2K5, ITGB3BP, BIRC5, HSD17B6, EAPP, THYN1, PIR, ERAP2, PID1, NAE1, CCNE2, AQP4, MSLN, PKIA, MATN2, F8, COPS4, NAP1L3, YEATS4, MIS18A,
PSRC1, LZTFL1, PJA2, AP1S2, MAGI2, NUP107, METTL18, ALDH5A1, IL33, RTN1, HAUS4, CD83, PCSK1, ID4, SCG5, EPHB2, GCA, RRM1, G3BP2, FANCI, CETN3, CCNF, ENC1, SMAD2, NES,
IARS2, PLN, ARB2A, ARL6IP1, PMP2, ALCAM, DSCC1, GLIPR1, CEP15, GOLPH3L, TNFSF13B, RAD51, SUB1, CXCL9, CES1, PCGF2, FABP7, RLIG1, MAP2K6, DDHD2, SERPINA1, NPTX2, FABP1, CXCL12, PIGN,
HSD11B1, DLEU1, ERI2, BCHE, RPA2, ID3, HMGN5, ARL4A, RHOT1, FBP1, DUOX2, C1orf54, LYZ, TSPYL5, GINS1, TMEM38B, ATP8A1, SATB2, ELOVL6, EPAS1, TMX1, KRCC1, MREG, ATRAID, NR1D2,
AGA, ARHGAP6, ST3GAL6, CTSS, RPRD1A, BCLAF1, PRIM1, DBF4, SPCS3, RNASEH2A, DOK5, APOC2, PINLYP, TUBD1, RFC5, CDCA4, APPL1, ACAT2, FABP5, IFT46, HADHA, MYH10, FBXO11, HMGN2, RNF138,
SLC2A3, MMP12, NEIL3, EXOSC9, CRIPT, TTC19, CPE, SPC25, PLAT, BCL2A1, UQCRC2, TMSB15A, CENPN, PIP4K2A, LGALS13, SLC24A1, ZNF274, RNASE6, RAMP3, CD27, TRIP13, IFT52, GEMIN2, GNAQ, IMPACT
